24hr carboplatin
Rattus norvegicus, Enrichr library TG GATES 2020

Set type: genes differentially expressed in rat or human cells and tissues after a compound
Resource: https://toxico.nibiohn.go.jp/english/

Genes (101):
Nfil3, Il6r, LOC102555400, Tuba4a, RT1-Db1, Mgll, Rhob, Tle1, Acaca, Fasn, Klf13, Cwc25, Ccnb1, Dtl, RT1-Ba, Rchy1, Smarca4, Tsku, Cdc20, Prkaa1, Scrn1, Osbpl11, Cyp4a8, Uri1, Trim23,
Abi3bp, Fhit, Slc4a1, Slc25a21, Slc9a9, Eepd1, Acly, Pabpn1, Cldn10, Fabp7, Jun, Acot4, Pdgfc, LOC102557498, Tcn2, Tor3a, Traf6, Lurap1l, Gas5, Pptc7, Rapgef5, Etfbkmt, Me1, Alox15, Cmss1,
Creg1, Myc, Cdc25b, Pklr, Fabp4, Sds, Cyp26a1, Tent5c, Tkfc, Ptprm, Slc16a6, Scd, Pdk4, Immp2l, Gmcl1, Rt1-ec2, Syap1, Rbm39, Ube2n, Dusp1, Kifc1, Cmklr1, Hbb-b1, Aen, Msi2,
Cyp8b1, Cyp17a1, Alas2, Rbm5, Hnrnpu, Hes1, Slc25a45, Mpzl2, Usp2, Cdc42ep4, Micu3, Chd1l, Elovl6, Id1, Rarb, Pamr1, GM28035, Reln, Mgmt, Otub2, Ccng1, Gadd45a, Slbp, Dlgap5, Palmd,
Mdm2
